Organism: Homo sapiens
Source: Enrichr library LINCS L1000 Chem Pert
Set type: genes differentially expressed after treatment with a drug or compound
Resource: https://clue.io/

Up-regulated or higher (26):
ACSF2, ATG12, ATP5MJ, CDKL5, CENPS, CLIP1, COL5A1, DAXX, FGF18, GATA3, GPATCH3, IFNGR1, ISL1, ITGA10, ITGB5, OXCT1, PRUNE1, RPN1, SH3BP5, TFDP1, ZC2HC1C, ZNF84, ZNF93, ZNHIT1, ZNRF4,
ZRSR2

Down-regulated or lower (13):
BRD3OS, AOX1, GTF2E1, NALF2, FUBP1, SMNDC1, ZWINT, PCLAF, ZWILCH, CBX8, FMO2, CCDC15, ARMH3

Gene list: CPC006 HCC515 24H-ncgc00165289-01-0.35
